# Inguinal Iwat Thca T007 GSE129573 1

Organism: Mus musculus
Source: Enrichr library RNAseq Automatic GEO Signatures Mouse
Set type: genes differentially expressed between conditions of a GEO RNA-seq study

Up-regulated or higher (250):
Aacs, Aatk, Abcd4, Acaa1b, Acaa2, Acacb, Acat3, Acbd4, Acot11, Acot7, Acsf2, Adcy10, Adissp, Agpat2, Ahsa1, Aldh9a1, Alg3, Angptl4, Anxa11, Apoc1, Apoc3, Aprt, Aspg, Atg9b, Atox1,
Atp1a3, Atp5mj, Banf1, BC026585, Bkgd, Bola3, Bst2, C1rl, Chchd10, Chn1, Cidea, Clstn3, Coasy, Comt, Copz2, Coq3, Coq8a, Cox17, Cox19, Cox6a1, Cox7b, Cox8b, Cpt1b, Ctsd, Cyb5r3,
Cyp51, Ddo, Decr1, Dhcr7, Dhrs7, Dhrs7b, Dipk1b, Dlat, Dnajc22, Dusp18, Ebp, Echdc1, Egln3, Ehhadh, Elovl3, Elovl5, Eno1, Fabp5, Fah, Fahd2a, Fam162a, Fdps, Frat1, Gars1, Gde1,
Gja1, Glrx, Glrx5, Gm10175, Gm13340, Gm13461, Gm13772, Gm14586, Gm20656, GM20721, Gm28374, Gm4459, Gm4575, Gm7666, Gm8355, Gm9726, Gpihbp1, Gpx8, Gramd1b, Gss, Gtf2ird1, Gucd1, Gyg1, Gys2, H2-Q10,
Hacl1, Hadha, Hadhb, Hapln4, Haus3, Hcar2, Hebp2, Hsd17b12, Hspd1-ps4, Hspe1, Hsph1, Igsf21, Impa2, Itpk1, Kcnk3, Kdg4, Klb, Lctl, Ldhd, Lpcat3, Lsm4, Lss, Ltc4s, Lypd1, Manf,
Mapk8ip1, Mecr, Mgst2, Mien1, Mif, Mlycd, Mpc1, Mpc2, Mrap, Mrpl16, Mrpl53, Mrps18b, mt-Nd3, Mterf4, Mup10, Mup16, Mup9, Mvd, Mydgf, Myl6b, Nat8l, Ndufa1, Ndufa10, Ndufab1, Ndufs5,
Nectin2, Nme1, Nmnat1, Npas2, Nudt7, Odad4, Otop1, P2rx5, Pam16l, Parm1, Pcyt2, Pdhb, Pdia6, Pdk1, Pdk2, Pdk4, Pdzk1ip1, Pfkl, Pgam1, Phospho1, Pim1, Pla2g6, Plin2, Pmm1, Pmvk,
Rbp7, Pomt1, Ppcs, Ppp2r5b, Praf2, Prelid3b, Prmt2ip, Prr13, Prune2, Prxl2a, Psph, Ptcd3, Ptges, Pth1r, Pygl, Rdh11, Recql4, Retsat, Rhou, Rhox8, Rida, Rims4, Rmdn3, Rmnd1, RP24-560O24.2,
Rpl10-ps3, Rpl19-ps11, Rpl27-ps3, Rpl36a-ps3, Rps12l1, Rps15a-ps6, Sec61b, Septin9, Slc16a1, Slc19a1, Slc25a1, Slc25a20, Slc25a39, Slc27a1, Slc27a2, Slc36a2, Snrpd1, Acat2, Sorcs2, Spon2, Srprb, Stard10, Stom, Sugct, Suox,
Tecr, Thrsp, Timcc, Timm23, Timm8a1, Tlcd2, Tm7sf2, Tmed3, Tmem120b, Tmem79, Tmem97, Tmie, Trit1, Tspan18, Tubg1, Txn1, Ubc, Ube2s, Uck1, Ucp3, Uqcr10, Uqcrq, Uros, Vwa8, Ybx2

Down-regulated or lower (250):
Tmtc1, Ankrd44, Heph, Atp2b1, Ccl11, Cdon, Naalad2, Dock11, Gm9797, Msr1, Adamtsl3, Nr3c1, Jade2, Kcnc3, Islr, Arhgef17, Tnfrsf11a, Itgbl1, Tut4, Efemp1, Siglec1, Frs2, Sema5a, Setd1b, Lama2,
Zfp704, Atrnl1, Ids, C5ar1, Palm, Gm2223, Cadm3, Aspn, Nr1d2, Plxdc2, Zfp185, Cpeb1, Per2, C7, Sbf2, Ankrd29, Steap3, Fmo2, Abi3bp, Rab11fip4, Tns3, Klhl29, Scara5, Chrna5, Cd300ld2,
D430019H16Rik, Hipk2, Gm10233, Zbed6, Eml5, Hmcn2, Ddr2, Man1a, Tcea1-ps1, Mycbp2, Rab31, Hlf, Maf, Podn, Pira1, Heca, Bcl9l, Heyl, 9930111J21Rik2, Rtn4rl1, Abcb1a, Dhtkd1, Dpp4, Ccdc82, Grb14,
Amd2, Plau, Qpct, Mest, Lair1, Camk1d, Gucy1b1, Ankrd12, C1qtnf1, Ca8, Adamtsl4, Cntfr, Opcml, Gvin1, Ptprc, Acap2, Rcan2, Rev3l, Gm13302, Slc6a6, Abcc9, Dmxl2, Pgam1-ps2, Fam124a, Zfp36l2,
Ptch2, Gm7592, Bbx, Slit3, Dact1, Lyst, C1qtnf7, Col6a6, Tent5a, Cd53, Thbd, Zbtb37, Erbb4, Usp53, Gm20547, Gpr34, Tgfbi, Tlr4, Antxr2, Rbms3, C1s1, Sfrp1, Trpm7, Lvrn, Fcer1a,
Tmod2, Bhlhe41, Glt8d2, Eepd1, Snx33, Celf2, Ecm2, Fbln1, Slc16a7, Crispld2, Tef, Fgd6, Gucy1a1, Bmp2k, Arhgef28, Kcnj8, Slc43a3, Glcci1, Gpnmb, Sfmbt2, Alms1, Ntn1, Itga9, Reck, Adap2,
Abca8a, Rgs7bp, Chml, Adamts5, Slc8a1, Tbc1d2b, Serping1, Slc23a2, Gabra3, Arhgap20, Stc2, Apod, Zfp160, Gm8399, Maml2, Abca8b, Myom3, Papss2, Celsr2, Smoc2, Zbtb20, Col4a4, Tnfaip8l3, Gstt3, Ctcfl,
Colec12, Glb1l2, Spata31f1c, Hipk3, Rab7b, Plpp3, Cmklr1, Dpt, Zfhx4, Gm14391, Cc2d2a, Fgl2, Dab2, Dock10, Dbp, Ogn, Med13, Evi2a, Gvin4, Phf8, Rnasel, Kif13b, Lonrf1, Podxl2, Per3,
Ednrb, Cygb, Igkv10-94, Rpl15-ps3, Ciart, Nnat, GM26602, Rev1, Fzd4, Timp3, Frmpd3, Ash1l, Myoc, Prrg3, Aldh1a3, AI607873, Ptprj, Cybb, Dse, Gm15519, Trpc2, Plscr4, Spock2, Cd180, Kmt2e,
Igkv6-23, Rap1gap2, Irak3, Tshz2, Flrt2, Zfp503, Hmgb1-ps2, Gm2619, Ltbp1, Rnd3, St8sia4, Utrn, Cd33, Mturn, Tfpi, Gpr156, Ahnak2, Cbfa2t3, Fndc1, Lgi2, Ppl, Pgm2l1, Lfng, Lep, Prex2

Study: GSE129573
